Organism: Homo sapiens
Source: Enrichr library LINCS L1000 Chem Pert
Set type: genes differentially expressed after treatment with a drug or compound
Resource: https://clue.io/

Up-regulated or higher (167):
AAK1, AASS, ABCA1, ACSF2, ACTG1, ADD1, ADH5, ADRA2A, AK2, AKAP8L, AKAP9, AKR1B1, ALDOB, AMT, AMZ2, ANKRD12, ANP32A, ANXA2P1, ANXA2P2, ANXA4, AP2S1, APEH, APOE, ARHGAP28, ARHGEF3,
ARID5A, ASRGL1, ATP11A, AURKA, BAP1, BBX, BOP1, BSPRY, C11ORF48, C11orf71, C5, C6orf62, CACNG4, CACNG5, CALM3, CAPN10, CAPN11, CAPZA2, CASP6, CBL, CCL25, CCND2, CCR3, CCR9, CD81,
CDHR1, CDYL, CEP68, CEP72, CEP76, CHD8, CHIT1, CLDN7, CLEC16A, CLN3, CLU, CNGB3, CNIH3, CNTN1, COL11A2, COPZ2, CPED1, CTBP1, CYLD, CYTH1, DCAF10, DDX18, DDX28, DGCR11, DICER1,
DTL, DVL1, ENSA, EP300, EPOR, ERC2, ERG, ERGIC3, ERLIN1, ESR1, EZH1, EZH2, FABP5, FAM131B, FAM149B1, FBL, FBXL12, FLNA, FNBP1, FOXC2, FOXJ2, FSCN1, GDI2, GFI1, GRID2,
GULP1, H3C11, HAUS5, HBB, HEBP1, HEG1, HEMK1, HLF, HLTF, HNF4G, HOMER2, HSP90B1, HSPH1, IGHM, ITPR1, JPT2, JUN, KIF5C, KLHL21, KXD1, LOXL1, MAIP1, MAPKAPK5-AS1, MELK, MIA2,
MNAT1, MPC2, MPIG6B, MVB12B, NREP, NUSAP1, PHGDH, PKP3, PLP1, PLS3, PLXDC1, PLXNA1, PLXNB1, PMM2, POLG2, PRCP, PTK2B, PXDC1, REG1CP, REX1BD, RFC2, RITA1, RPL31, SH3BP5, SLC14A2,
SLC22A1, SLC27A3, SMC1A, SOD2, SORBS3, SPINK2, STIMATE, STX1A, SYNGR3, TCERG1, TRAP1, TRIM13, UBE2C, UBQLN2, UTP14A, VWA7, ZNF586

Down-regulated or lower (59):
ADAMTS7, ADCY9, ADK, ALDOA, ANK1, ANXA2, ARID3B, ARID5B, ARL6IP4, ASMT, ATP5PD, BHMT2, BMAL1, CA4, CALU, CARMIL1, CCL8, CD3E, CDH19, CIAPIN1, COPB2, COPS8, CPOX, CRYBB1, CTSE,
CTTN, DDX3X, DHRS2, DNAJB1, DTNA, EGFR, FHL1, GPR137, GPR88, GUF1, H2BC8, HAND2, HDAC6, HESX1, IDH2, JMJD6, KLF3-AS1, LHCGR, MAPKAPK2, MTCL1, NOS3, NRP1, NUS1P3, PIK3R4, PLCB3,
PSMD10, PSME2, PTK2, RECK, SPAG7, STAT3, TP53BP1, ULK2, ZMYM2

Gene set: CPC018 HT29 6H-BRD-A40431293-10.0
